Organism: Homo sapiens
Source: Harmonizome dataset Tahoe Therapeutics Tahoe 100M Perturbation Atlas
Set type: drug perturbation
Association: gene-drug perturbation associations by differential expression of gene following drug perturbation
Measurement: gene expression by RNA-seq

Increased expression (100):
FN1, MYH9, NAMPT, UGCG, SCD, ELL2, SOD2, OGA, ANXA2, HIF1A, HLA-C, ITGB1, ARRDC3, TENT5A, CADM1, TOP2A, DCBLD2, HUWE1, EIF4H, ZNF292, VCAN, OPTN, MYOF, COL6A3, SPTBN1,
IGFN1, DST, RTN4, NAV2, USP9X, BICC1, WDFY1, AFF4, FNDC3B, BASP1, YWHAZ, LOC112694756, ANLN, TNIP1, MKI67, THBS1, CEP250, ATP13A3, FLNA, SMAD3, ADM, KLF7, EEF2, NPEPPS, AFDN,
STAG2, EDIL3, MXI1, UBA6, BRWD3, ARL6IP1, PABPC1, PJA2, LAMP2, PRRC2A, PHLDB2, FRMD4A, COL8A1, WDR45B, TUBB, STARD4, PHF21A, P4HA1, CEP95, BCLAF1, NUP153, HSP90AB1, RUNX2, CDK19, CKAP5,
ZMIZ1, LRRC7, AP2B1, FHIP1A, ERO1A, CSDE1, NPM1, SPAG9, TENM2, KDM3A, COL4A2, IL6ST, ZMYND8, SNX9, SF3B1, AHR, AHNAK, PAG1, BNIP3, HNRNPA1, ARFGEF2, SFTPA2, PIK3C2A, YEATS2, DIAPH3

Decreased expression (100):
MT2A, GAPDH, HLA-B, TMSB10, FTL, IQCJ-SCHIP1, RPS6, ZSWIM6, AGAP1, HMGA2, INTS6, HDAC9, IMMP2L, MAGI2, KCNMA1, HSP90B1, FTH1, B2M, CDH13, RPLP1, AKAP12, ASPH, HSPA5, RPS19, HSP90AA1,
RPL37A, GBE1, TPT1, RPL35A, RPS23, VIM, RPL23, IFIT2, VEGFA, RAB7A, RPLP2, KYNU, IER3, MT1X, PHLDA1, NAV1, LDHA, RIGI, RPS8, RPL5, RPL9, ZBTB20, PAPPA, CD44, PITPNC1,
RND3, EFNA5, BPTF, ATRX, TIMP2, ZCCHC7, RPL7A, GNB1, RPL31, RPL28, IFITM3, IL1RAPL1, RPS24, RPS13, RPL36, ISG15, PDE4D, RPS21, S100A9, RPL19, PTMA, IFI6, MARCKS, GRIN2A, AFF3,
TBCA, RPL38, RPL26, IARS1, P4HB, C3, NAP1L1, PTK2, HLA-A, RPS10, RPS14, IFIH1, RPS29, RPL36A, WWOX, SVIL, SP100, MAP1B, SIPA1L1, SEPTIN9, GOLGB1, TANC2, RAD51B, SPARC, RBMS3

Gene list: Berbamine (dihydrochloride)_SNU-423
Berbamine (dihydrochloride) perturbation in SNU-423 cell line (Tahoe Therapeutics)
